GSE149294 DOXY tet-shCON GlutealAdipocytes
Homo sapiens, Enrichr library Diabetes Perturbations GEO 2022

Study: GSE149294
Set type: genes differentially expressed in disease samples or models against controls
Resource: https://appyters.maayanlab.cloud/#/Gene_Expression_T2D_Signatures

Up-regulated or higher (151):
PCDHAC2, SPANXB1, SLC5A10, LRRC3, PCDHA6, TSSK1B, PCDHA1, FAM184B, CYP8B1, NR1H4, SCTR, CH25H, IDI2, NMBR, UGT2A2, HELT, SPINK9, B3GAT1, MYH8, PYHIN1, DGAT2L6, FEV, MEGF11, AFP, SKOR1,
AMIGO3, ASPG, ARAP2, ANXA13, CD207, ABI3, NAT2, TCERG1L, NAA11, ERICH3, SLC26A3, ARR3, FOXD4L1, KLRB1, POU3F1, ZACN, IL10, MS4A7, S100P, CEACAM6, DIO1, GPR82, CYP2C9, FCAR, LEFTY1,
CD38, F10, PXT1, SSX1, CYP2B6, ANKRD22, INSM2, DCDC2, TMPRSS7, TAS2R20, LRRC74A, VWA3A, MAGEA6, DCX, OTOG, TNIP3, UNC5C, PRTN3, PRMT8, NYX, SBSN, TEX13C, MYH13, LRRC70, FOLR1,
LRGUK, GPR65, CHST9, CFAP206, ZNF878, LSMEM2, SACK1C, SIGLEC8, REP15, RGPD1, DDC, GAS7, KCNK10, PIK3AP1, FAM221B, TDRD1, FUT7, RGS13, PLEKHG4B, PRR23C, LY75-CD302, GTF2A1L, TFCP2L1, STXBP5L, TMEM31,
AKAP14, CCDC177, AMY1C, MROH2A, ATP4B, TLR7, CPLX1, HSD3B1, TXLNB, KLHL32, OSM, SAXO2, KCNE5, CHST15, GMNC, ADAMDEC1, VWDE, SPATA13, MATK, TPO, HNF4G, COX8C, OAS2, SIAH3, RARB,
CHRNB4, KCNIP3, PDGFB, CASP5, TDRD10, CXCR6, IPCEF1, USP26, LRP2, GRIA3, HLA-DOA, NECAB2, RGPD4, SPAG17, TAGLN3, SPP2, CELF6, LRRC10B, CBY3, CLIC3, LRRC10, HLA-DPA1, MAGEB10, SLAMF7, NT5DC4,
HPCAL4
